SA-244358
Homo sapiens, Enrichr library LINCS L1000 Chem Pert Consensus Sigs

Set type: genes differentially expressed after treatment with a drug or compound
Resource: https://maayanlab.cloud/sigcom-lincs/#/Download

Up-regulated or higher (245):
ABLIM1, ACAT2, ACTA1, ADAT1, ADCY9, ADIPOQ, AEBP1, AGR2, ALCAM, ANK2, APOD, AREG, ARHGAP29, ASPN, ATAD2, AZGP1, BAG2, BUB1, CALML5, CAV1, CBR3, CCL21, CCL5, CCN1, CCN2,
CCNA2, CCNB1, CCNC, CCNE2, CD200, CD320, CD79A, CDC25A, CDC25B, CDC7, CDK6, CELF2, CENPM, CENPU, CFD, CIDEC, CILP, CITED2, CKLF, CLEC11A, COCH, COL10A1, COL14A1, COMP, CPE,
CRABP1, CREBZF, CRELD2, CRIP2, CRISPLD2, CTSH, DCK, DEPTOR, DHTKD1, DKK3, DNMT1, DPP8, DSCC1, DTL, EFHD1, ELF1, EMP3, ENAH, ENC1, EPHA3, ERGIC2, ESR1, EXO1, EXOSC2, EXOSC8,
F13A1, FABP4, FAM169A, FAM3C, FANCI, FBP1, FDX1, FEN1, FRZB, FST, FTO, FUT8, FZD2, GAS1, GATA3, GEMIN2, GINS1, GINS2, GINS4, GOLT1B, GPC1, GPX7, GSDME, GTF3A, GTSE1,
HBB, HELLS, HERC5, HHEX, HMGB2, HOMER3, HOPX, HOXA5, HOXC6, IARS2, ID3, IFI44L, IFI6, IFNGR1, IGFBP2, IGFBP5, IL27RA, IRS1, ISG15, ITFG1, ITGAV, JAM3, KCTD14, KIF18B, KLF2,
KLK5, KRT7, LAMA2, LAMP5, LAP3, LHFPL6, LMCD1, LMNB1, LRP8, LSM5, LUM, LYRM2, LYZ, MAD2L1, MAN2A1, MARCKSL1, MCM10, MCM2, MCM6, MCUB, MEF2C, METRN, MFAP5, MGP, MRPL33,
MRPL57, MRPS16, MSH6, MSMO1, MT1F, MXRA7, MYBL1, NAA15, NAT1, NCAM1, NDUFC1, NEIL3, NETO2, NGRN, NOTCH3, NREP, NUSAP1, OAS3, P2RY14, PARP2, PBX3, PCLAF, PDE10A, PDGFC, PDLIM3,
PHLDA2, PIK3R1, PLK1, PLK2, PLN, PLPP1, PLSCR3, PLVAP, PMS1, POLE2, PPIC, PPP3CA, PTGER3, PTTG1, QPRT, QRSL1, RAB32, RAD51C, RFC3, RFC5, RFX5, RGS19, RGS5, RNF6, RRM2,
RRS1, S100A8, S100P, SAMD4A, SFRP1, SFRP4, SH2B2, SHCBP1, SIKE1, SLC25A14, SLC25A15, SLC35A3, SMC4, SNRPA1, SPARCL1, SRPX, STAT3, STK26, SUCLG2, SVIL, SYCP2, TAGLN, TASOR2, TBX3, TCF4,
TENT5A, TFF1, TG, THBS4, TIPIN, TLK2, TMEM106B, TMEM123, TMEM131L, TPO, TRIM14, TUBGCP3, TYMS, UBE2G2, UBR7, UNC50, USP13, VAMP8, VPREB3, ZBTB16

Down-regulated or lower (247):
ABCA5, ABCF3, ABCG1, ADA2, ADH1C, AHNAK2, ALDH3A2, ALDH8A1, AMACR, AOC1, APCS, AQP1, ARG1, ASNS, ATP1A1, ATP6V1D, ATP9A, B4GALT5, BBOF1, BBOX1, BCL2A1, BHMT2, BICC1, BLVRA, BLVRB,
BPGM, C1QA, C1QB, C4BPA, C5, C5AR1, CALML3, CAMK2N1, CCL4, CCPG1, CD14, CD163, CD177, CDCA4, CEACAM7, CETN2, CFB, CFHR2, CHAC1, CHST2, CLCA4, CLDN10, CLNS1A, CLTC, CLU,
CNPPD1, COL1A2, COL21A1, COLEC12, COTL1, CP, CPD, CRNN, CRP, CTNND1, CTSA, CTSL, CYB561, CYBB, CYP2C8, CYP2E1, CYP3A5, CYP4F3, DAB2, DDIT4, DDX3Y, DEFB1, DHRS3, DLD, DNAJB1,
DPYD, DUSP2, EFNA1, EIF1AY, ELF3, ELL2, EMP1, ENPP4, EPB41L3, ESM1, EYA2, FBN2, FBXO11, FGFR3, FGR, FHOD3, FOXF1, FOXG1, FZD10, FZD5, GABARAPL1, GALNT11, GC, GJB1, GRB7,
GYPC, HLA-B, HLA-DPB1, HLA-DQA1, HLA-DRB1, HLA-F, HMG20B, HMOX1, HNMT, HP, HS3ST2, HSPA6, ICAM1, IFI27, IL11, IMPA2, IRF4, IVNS1ABP, JAK1, JUNB, KDELR1, KDM5D, KIT, KLF1, KLHDC10,
KLHL21, KLK11, KRT13, KRT14, KRT15, KRT17, KRT5, KRT6A, LAMA4, LEFTY1, LTA4H, LYPD1, MAFF, MAGEA3, MAGEA6, MAL, MAN2B1, MCOLN1, MECOM, MET, MGLL, MKRN1, MLF1, MMP10, MPP1,
MS4A4A, MSMB, MSX1, MUC4, MUC5B, MVP, MXI1, NAPA, NCKAP1L, NEFH, NLGN1, NPL, NR4A3, NRIP1, OAT, OLR1, PCSK1, PDZD2, PFKFB3, PFKM, PIP5K1B, PITX1, PLD3, PNPLA6, PON1,
POR, PPOX, PPP1R15A, PRAME, PRMT1, PRSS21, PSMD3, PTHLH, RAB5B, RAD23B, RARRES2, RBP4, RGS1, RIPK4, RPS4Y1, RRBP1, RUNX3, S100A2, SATB2, SCEL, SCGB1A1, SDC4, SELE, SELENOP, SERPINB3,
SERPINB4, SERPINB6, SERPINI1, SFTPA2, SGPL1, SHROOM2, SLC12A7, SLC14A1, SLC17A6, SLC22A4, SLC2A5, SLC34A2, SLC38A4, SLC75A1, SLCO2B1, SLPI, SMARCA1, SMPDL3A, SOX9, SRD5A1, SRGN, STAB1, STX18, TALDO1, TBC1D8,
TF, THEMIS2, TLR4, TMEM176A, TMEM176B, TMPRSS4, TNFAIP2, TPP1, TRIM29, TSPAN6, UGDH, USP9Y, VCAM1, VNN1, VPS8, WDR19, WFDC2, WLS, WNT5A, XK, YPEL5, ZNF331
